Set: LJP006 HS578T 24H-JW-7-24-1-0.37
Species: Homo sapiens
Database: Enrichr library LINCS L1000 Chem Pert
Set type: genes differentially expressed after treatment with a drug or compound
Resource: https://clue.io/

Up-regulated or higher (53):
ABHD4, ADIRF, ALDH3A2, ASS1, ATP1B1, BCL11A, BTG1, CD24, CEBPD, CFB, COL11A1, CP, CRABP2, CSTA, CXADR, CYP2B7P, DDR1, DEPP1, DSP, F13A1, FN1, GHR, GLRX, H2AC6, H2BC5,
HOXD1, INHBB, ITFG1, JUP, KRT18, LDOC1, MNDA, NNMT, PCLO, PDCD4, PERP, PLAAT3, PLEKHA5, PRKAR2B, PYCARD, RNASE2, ROGDI, S100A8, S100A9, SELENOP, SNHG32, SULF1, TFPI2, TMEM230, TNFRSF11B,
TNNT1, TPD52L1, YPEL5

Down-regulated or lower (50):
FABP5, TMEM47, AP1S2, EPHA3, ASF1B, CCNA2, PRKACB, AURKA, MYH11, FANCI, BNIP3, MCM10, FOXM1, IQGAP2, ITM2A, MSX1, PNP, DDX3Y, MCM2, IFRD2, CCNF, TRIP13, RFC2, DHRS2, PBK,
DDIT4, BIRC2, PGC, TYMS, MELK, PRC1, SHCBP1, RRM2, ZEB1, SYNM, SFRP1, AK4, CDC25A, CDC6, BLM, CDC20, PLK1, DTL, PAICS, TOP2A, ACTG2, GINS2, CEP55, IL1R2, PFKP
